Gene list: CPC013 PC3 6H-geldanamycin-10.0
Species: Homo sapiens
Database: Enrichr library LINCS L1000 Chem Pert
Set type: genes differentially expressed after treatment with a drug or compound
Resource: https://clue.io/

Up-regulated or higher (22):
- ALDOB (aldolase, fructose-bisphosphate B)
- BEX4 (brain expressed X-linked 4)
- BSPRY (B-box and SPRY domain containing)
- C14orf93 (chromosome 14 open reading frame 93)
- CCL18 (C-C motif chemokine ligand 18)
- CORO1A (coronin 1A)
- DICER1 (dicer 1, ribonuclease III)
- EML3 (EMAP like 3)
- GAPDH (glyceraldehyde-3-phosphate dehydrogenase)
- HSP90B1 (heat shock protein 90 beta family member 1)
- IDUA (alpha-L-iduronidase)
- IGHM (immunoglobulin heavy constant mu)
- IRS4 (insulin receptor substrate 4)
- ITGA10 (integrin subunit alpha 10)
- MMP1 (matrix metallopeptidase 1)
- NREP (neuronal regeneration related protein)
- POLG2 (DNA polymerase gamma 2, accessory subunit)
- PTK2B (protein tyrosine kinase 2 beta)
- RITA1 (RBPJ interacting and tubulin associated 1)
- RNH1 (ribonuclease/angiogenin inhibitor 1)
- STIMATE (STIM activating enhancer)
- TMEM258 (transmembrane protein 258)

Down-regulated or lower (13):
- ARID5B (AT-rich interaction domain 5B)
- AMDHD2 (amidohydrolase domain containing 2)
- APOE (apolipoprotein E)
- ATP2A3 (ATPase sarcoplasmic/endoplasmic reticulum Ca2+ transporting 3)
- TGFBR2 (transforming growth factor beta receptor 2)
- UTP25 (UTP25 small subunit processome component)
- CPNE3 (copine 3)
- KIF14 (kinesin family member 14)
- ACSBG1 (acyl-CoA synthetase bubblegum family member 1)
- FBXO21 (F-box protein 21)
- FAM149B1 (family with sequence similarity 149 member B1)
- EIF2B3 (eukaryotic translation initiation factor 2B subunit gamma)
- CARMIL1 (capping protein regulator and myosin 1 linker 1)
